Glycans Dissected Cas9-Engineered Organotypic GSE148284 3
Homo sapiens, Enrichr library RNAseq Automatic GEO Signatures Human

Study: GSE148284
Set type: genes differentially expressed between conditions of a GEO RNA-seq study

Up-regulated or higher (250):
AKR1C2 NNMT S1PR5 SLC52A3 PLAGL1 TMEM156 SULF2 FKBP5 ZNF436 LAMB1 CXCL14 SV2A USH1G CROCC NAV1 AC011330.5 TGFBI CDIP1 HMGN3 SLC6A11 TRIM22 GJB6 HCLS1 MYLIP DNAJB5
ZNF488 PDK3 PCED1A DISP3 PLA2R1 LDHB RHOBTB3 GRN PAK6 ITM2C CA9 UPK3BL1 ANXA6 AKR1C3 P3H3 ZNF512B EBPL FDFT1 PAX9 RDH16 ARHGEF3 VSNL1 PGF ELOVL5 STAT4
CNTNAP2 AQP3 CLCA2 ALDH2 STEAP2 CSF3 CALM3 FGFBP1 ASIC1 PCSK9 MMP24OS PRKCSH TLR3 SLC6A8 S100A2 TCFL5 ERGIC3 PAPSS2 HMGCS1 ITGA4 SRGAP3 AKR1C1 ROS1 ATF7IP2 KDELR3
ENGASE GUCY1B1 GNAO1 NRP1 FLI1 PLTP ZNF395 XYLT2 SLC1A1 RHEBP1 NFASC SYT8 FAABTP TNFRSF21 MAP2K6 LTB4R2 TIMP1 APOL3 LGALS1 SPARC GYS1 DENND2B TSPAN12 DZIP1 KLHL4
SLC2A1 ACO1 IL33 KIAA1217 EEF2K SLFN11 GCLM GPC4 PLCG1 PFKM TCAF2 CSPG4P5 NDRG1 CEP250 PXMP4 G6PD ATP1A1 PBX1 EPHB2 SMO GBP6 LIPA PGD RAB6B GJB2
MXRA5 LPIN3 CPNE1 HLA-DPA1 LIX1L PDIA6 SPOCD1 MT1X FOXF2 SQLE PLOD1 RPS21 TUB PCDHB2 CEL THBD NSG1 FAM171A1 SEMA4B FBN2 LMF2 P4HA2 GLIPR1 SIX1 DPYSL4
SFXN5 TSPAN3 CTTNBP2 ROBO1 EFEMP1 ZFHX4 GUCY1A1 SSBP3 NDRG3 SERPINE1 FGFR3 PRXL2A NEFL SECTM1 RAB7B PPIB P4HA1 FSCN1 FHOD3 TPM2 CCBE1 MLEC SLC16A14 SFRP1 GPR15LG
PGM1 ACLY ADA TNIK SIRPB2 LTB4R KRT8 MYORG DPYSL2 SCARB1 ROR2 IMPDH1 GSR SLC33A2 NREP ADAM23 IRS1 CFH WDR91 LPCAT3 CA12 FASN PDIA3 ARHGAP24 LOXL2
CDC25B LAMB4 CBR1 ERMP1 DAPL1 NBEA MPP1 SLC2A4RG GPC1 NHERF1 AHCY EPB41L1 ARL4C SLC26A6 MYH10 SMYD3 GOLGA8A PTPRZ1 PXT1 LAPTM4B RP11-295K3.1 PIANP ITGB6 CNTN1 LSS
COL7A1 ADISSP TKT PIK3R2 PDK1 MSLN ZHX3 PYHIN1 RIN1 PCSK1N KREMEN1 DRC11 LCP1 ALDH7A1 KDM1A CMBL PROCR ALDOC RP11-162P23.2 TMEM63C RPN2 GAPDH MXRA5Y KCNJ15 CTSC

Down-regulated or lower (250):
ABCA12, CAMK2N1, CLDN1, DMKN, GRB7, ELMOD1, XBP1, CSGALNACT1, LCE1E, METRNL, PLCXD1, UGCG, RUSC2, NT5E, LCE2D, CLDN4, GCOM1, SLPI, SLC7A11, CLIC5, LCE1F, SYBU, MARCHF3, MME, KRT78,
RND3, HBEGF, PRDM1, KCNK1, SPNS2, ABL2, FCHSD1, USP2, LCE3E, PRR9, OXSR1, STC2, SLURP1, ULBP1, SLC6A14, RNF39, ASNS, HAP1, AIF1L, SMPD3, YOD1, KLK7, S100A7, TBC1D2, WWC1,
PRB2, RGS2, USP53, RASGEF1B, FUT3, RNF222, GPRC5A, LCE1B, EPB41L4B, SH3KBP1, CSRNP1, VGLL3, AVPI1, C1orf116, CARD18, BPGM, CGN, DHRS9, DUSP16, ITPRIP, IL18, PSG5, PLA2G4B, LNX1, LGALS7B,
ZBTB38, NLRP10, LCE3D, MUCL1, GARS1, PIM1, SOX9, AZGP1, MAP3K9, CNFN, C15orf62, FLG, GRPEL2, PYCR1, KLHL21, SOWAHC, KRT6B, GTPBP2, ZNF365, GRHL1, CBX4, AHR, MTHFD2, ACP7, PDZD2,
RAB11FIP1, LCN2, DEFB103B, IFRD1, C6orf132, TMPRSS13, LMO7, ESYT3, PHLDB2, FLG2, RP1-20N18.10, CST6, HOPX, CHAC1, RIPK2, LYPD5, AC004231.7, PHGDH, MACC1, DAPP1, SLC10A6, TARS1, SYTL2, SPRR2G, SEPTIN3,
FLVCR2, DEFB103A, MYCT1, PSG7, IL37, SPRR2E, KRT23, DSC1, WASL, TTC9, LCE2C, AMOTL2, SPRR4, NCCRP1, EGR3, HSPB8, TRPV3, WFDC12, KLK13, TMEM45B, SPRR2B, PCK2, ALOX12B, POF1B, SLC15A1,
MXD1, LCE2A, RNASE7, ZRANB1, KLF4, LCE1D, CTH, ARHGEF2, CHRNB1, ATP12A, KRT75, GSDMA, AC025335.1, OCLN, GLRX, ATF3, LRAT, LRATD2, PPP1R15B, ASPRV1, GRAMD2B, LCE3C, SLIT2, ALDH1A3, SBSN,
CARS1, KLK6, COXFA4L3, ATP6V1C2, LCE1A, NDRG2, UPP1, ATG9B, LGALSL, SPINK1, HPGD, CLDN17, EXPH5, MAFB, CRCT1, PHLDA1, PPP1R15A, SLC5A1, ELOVL4, SLC6A9, AARS1, LGALS7, FOXD1, ATP2C2, MFSD6,
CWH43, SPINK5, KLK8, TMEM86A, SULT2B1, CNST, LCE1C, CDSN, LCE2B, KPRP, IVL, ARHGAP26, KLK5, S100P, LY6G6C, PTPN5, TRIB3, TMEM45A, ADM2, DUSP1, RNF223, CARD11, PANK3, SCNN1B, KRT80,
SPRR2D, GBA1, CLCN5, S100A7A, CBS, ADAMTS1, ITSN2, NUPR1, DCUN1D3, UBL3, CD55, NCF2, LYPD2, C6orf15, LCE6A, EMP1, HMOX1, OSBP2, ZNF426, IER3, SEMA7A, DDIT3, XKRX, MAP2, ATF4
